Gene list: CPC006 HT115 6H-bjm-ctd2-9-10.0
Species: Homo sapiens
Database: Enrichr library LINCS L1000 Chem Pert
Set type: genes differentially expressed after treatment with a drug or compound
Resource: https://clue.io/

Up-regulated or higher (143):
- P2RY13 (purinergic receptor P2Y13)
- NOS3 (nitric oxide synthase 3)
- DLEC1 (DLEC1 cilia and flagella associated protein)
- AKR1B1 (aldo-keto reductase family 1 member B)
- EPOR (erythropoietin receptor)
- IARS2 (isoleucyl-tRNA synthetase 2, mitochondrial)
- PPIL2 (peptidylprolyl isomerase like 2)
- ATP2B3 (ATPase plasma membrane Ca2+ transporting 3)
- C11orf71 (chromosome 11 open reading frame 71)
- PHKB (phosphorylase kinase regulatory subunit beta)
- ETV2 (ETS variant transcription factor 2)
- SNCA (synuclein alpha)
- AOX1 (aldehyde oxidase 1)
- HUS1 (HUS1 checkpoint clamp component)
- ADH5 (alcohol dehydrogenase 5 (class III), chi polypeptide)
- IVD (isovaleryl-CoA dehydrogenase)
- SLC27A3 (solute carrier family 27 member 3)
- ADCYAP1 (adenylate cyclase activating polypeptide 1)
- CLDN7 (claudin 7)
- TM4SF1 (transmembrane 4 L six family member 1)
- HMBS (hydroxymethylbilane synthase)
- AURKA (aurora kinase A)
- PGM5 (phosphoglucomutase 5)
- LIMCH1 (LIM and calponin homology domains 1)
- AMDHD2 (amidohydrolase domain containing 2)
- NPAS2 (neuronal PAS domain protein 2)
- KAT2B (lysine acetyltransferase 2B)
- FZD3 (frizzled class receptor 3)
- BTBD7 (BTB domain containing 7)
- ADAMTS7 (ADAM metallopeptidase with thrombospondin type 1 motif 7)
- KIF18B (kinesin family member 18B)
- ACTG1 (actin gamma 1)
- HMX1 (H6 family homeobox 1)
- JPT2 (Jupiter microtubule associated homolog 2)
- LOXL3 (lysyl oxidase like 3)
- MARS1 (methionyl-tRNA synthetase 1)
- ITPR1 (inositol 1,4,5-trisphosphate receptor type 1)
- COPZ2 (coat protein complex I subunit zeta 2)
- REEP5 (receptor accessory protein 5)
- OGFRL1 (opioid growth factor receptor like 1)
- P2RY2 (purinergic receptor P2Y2)
- ATP1A1 (ATPase Na+/K+ transporting subunit alpha 1)
- RPA2 (replication protein A2)
- PRPF18 (pre-mRNA processing factor 18)
- CENPS (centromere protein S)
- GJB3 (gap junction protein beta 3)
- ARHGEF3 (Rho guanine nucleotide exchange factor 3)
- CASP6 (caspase 6)
- GTF2H2B (general transcription factor IIH subunit 2B (pseudogene))
- SOX11 (SRY-box transcription factor 11)
- UBE2C (ubiquitin conjugating enzyme E2 C)
- MNAT1 (MNAT1 component of CDK activating kinase)
- GABPB1 (GA binding protein transcription factor subunit beta 1)
- CPD (carboxypeptidase D)
- HSP90B1 (heat shock protein 90 beta family member 1)
- MVB12B (multivesicular body subunit 12B)
- SPACA9 (sperm acrosome associated 9)
- CALU (calumenin)
- CARD8 (caspase recruitment domain family member 8)
- TCP10L3 (t-complex 10 like 3 (pseudogene))
- CBLL1 (Cbl proto-oncogene like 1)
- TAFAZZIN (tafazzin, phospholipid-lysophospholipid transacylase)
- ATP2B2 (ATPase plasma membrane Ca2+ transporting 2)
- CNPY2 (canopy FGF signaling regulator 2)
- ASPN (asporin)
- ARHGAP35 (Rho GTPase activating protein 35)
- CDH3 (cadherin 3)
- PLPBP (pyridoxal phosphate binding protein)
- HOMER2 (homer scaffold protein 2)
- ASRGL1 (asparaginase and isoaspartyl peptidase 1)
- MSX1 (msh homeobox 1)
- HUNK (hormonally up-regulated Neu-associated kinase)
- CAPN10 (calpain 10)
- CCDC59 (coiled-coil domain containing 59)
- CFH (complement factor H)
- FAIM (Fas apoptotic inhibitory molecule)
- TBC1D1 (TBC1 domain family member 1)
- ESR1 (estrogen receptor 1)
- TAF6 (TATA-box binding protein associated factor 6)
- MEAK7 (MTOR associated protein MEAK7)
- SYK (spleen associated tyrosine kinase)
- TG (thyroglobulin)
- FAM149B1 (family with sequence similarity 149 member B1)
- ARHGAP33 (Rho GTPase activating protein 33)
- AP2S1 (adaptor related protein complex 2 subunit sigma 1)
- CD44 (CD44 molecule (IN blood group))
- REEP4 (receptor accessory protein 4)
- AQP1 (aquaporin 1 (Colton blood group))
- CASP10 (caspase 10)
- MAIP1 (matrix AAA peptidase interacting protein 1)
- FBXL12 (F-box and leucine rich repeat protein 12)
- DICER1 (dicer 1, ribonuclease III)
- KRT31 (keratin 31)
- NABP1 (nucleic acid binding protein 1)
- MOG (myelin oligodendrocyte glycoprotein)
- SPEN (spen family transcriptional repressor)
- ARID5B (AT-rich interaction domain 5B)
- CARMIL1 (capping protein regulator and myosin 1 linker 1)
- EN1 (engrailed homeobox 1)
- C5 (complement C5)
- RELB (RELB proto-oncogene, NF-kB subunit)
- DCAF10 (DDB1 and CUL4 associated factor 10)
- HNF4G (hepatocyte nuclear factor 4 gamma)
- IPO9 (importin 9)
- NR3C1 (nuclear receptor subfamily 3 group C member 1)
- ATP11A (ATPase phospholipid transporting 11A)
- AASS (aminoadipate-semialdehyde synthase)
- CELF3 (CUGBP Elav-like family member 3)
- ATP5F1D (ATP synthase F1 subunit delta)
- UBQLN2 (ubiquilin 2)
- AK2 (adenylate kinase 2)
- PRKG1 (protein kinase cGMP-dependent 1)
- BHLHE40 (basic helix-loop-helix family member e40)
- APOE (apolipoprotein E)
- CEP76 (centrosomal protein 76)
- ZNF768 (zinc finger protein 768)
- SUB1 (SUB1 regulator of transcription)
- CTF1 (cardiotrophin 1)
- ATXN10 (ataxin 10)
- SH3BP5 (SH3 domain binding protein 5)
- CCL25 (C-C motif chemokine ligand 25)
- CCR9 (C-C motif chemokine receptor 9)
- FOXC2 (forkhead box C2)
- PATJ (PATJ crumbs cell polarity complex component)
- HEMK1 (HemK methyltransferase 1, mitochondrial release factors N(5)-glutamine)
- KIF5C (kinesin family member 5C)
- PPFIBP2 (PPFIB scaffold protein 2)
- APEH (acylaminoacyl-peptide hydrolase)
- LAP3 (leucine aminopeptidase 3)
- PKP3 (plakophilin 3)
- ZNF629 (zinc finger protein 629)
- PRCP (prolylcarboxypeptidase)
- CAV2 (caveolin 2)
- EMC7 (ER membrane protein complex subunit 7)
- JAG2 (jagged canonical Notch ligand 2)
- HTR5A (5-hydroxytryptamine receptor 5A)
- PCLAF (PCNA clamp associated factor)
- TCF20 (transcription factor 20)
- KCNK5 (potassium two pore domain channel subfamily K member 5)
- PPP1R14B (protein phosphatase 1 regulatory inhibitor subunit 14B)
- EDEM3 (ER degradation enhancing alpha-mannosidase like protein 3)
- NPHP4 (nephrocystin 4)
- PLCE1 (phospholipase C epsilon 1)

Down-regulated or lower (46):
ABCF3, ACRV1, ACTL7A, ADGRB1, ADK, ADSS2, AHNAK, ALDH6A1, AP1M2, ARAP2, ATF4, BABAM2, BAHD1, BIRC5, BLK, BTC, CACNB1, CASP2, CCNF, CD86, CELSR3, CEP135, CES2, CHD3, CIB2,
COL18A1, COPB2, CPNE6, CUL3, DAXX, DDX3X, DNAJC4, DSP, DYNLL1, ELK4, ESS2, FAM222B, GAP43, GPAA1, ITPKC, LHFPL6, NALF2, NUCB1, SGF29, STAT5B, WDR26
